Set: CPC006 HT115 6H-abt-888 (veliparib)-10.0
Species: Homo sapiens
Database: Enrichr library LINCS L1000 Chem Pert
Set type: genes differentially expressed after treatment with a drug or compound
Resource: https://clue.io/

Up-regulated or higher (47):
- AAGAB (alpha and gamma adaptin binding protein)
- ALDH3A2 (aldehyde dehydrogenase 3 family member A2)
- ARHGAP26 (Rho GTPase activating protein 26)
- ASAH1 (N-acylsphingosine amidohydrolase 1)
- ASMTL (acetylserotonin O-methyltransferase like)
- ATP5PF (ATP synthase peripheral stalk subunit F6)
- CASKIN2 (CASK interacting protein 2)
- CDX1 (caudal type homeobox 1)
- CLPP (caseinolytic mitochondrial matrix peptidase proteolytic subunit)
- DR1 (down-regulator of transcription 1)
- DTNA (dystrobrevin alpha)
- DTNB (dystrobrevin beta)
- ECPAS (Ecm29 proteasome adaptor and scaffold)
- ENPP1 (ectonucleotide pyrophosphatase/phosphodiesterase 1)
- ERBB2 (erb-b2 receptor tyrosine kinase 2)
- FBXW10B (F-box and WD repeat domain containing 10B)
- GNL3L (G protein nucleolar 3 like)
- GRB7 (growth factor receptor bound protein 7)
- HAVCR1 (hepatitis A virus cellular receptor 1)
- HMOX1 (heme oxygenase 1)
- HUNK (hormonally up-regulated Neu-associated kinase)
- HUS1 (HUS1 checkpoint clamp component)
- IGHM (immunoglobulin heavy constant mu)
- ITGB4 (integrin subunit beta 4)
- KAZN (kazrin, periplakin interacting protein)
- LHX3 (LIM homeobox 3)
- LY75 (lymphocyte antigen 75)
- MAP7D1 (MAP7 domain containing 1)
- MPP3 (MAGUK p55 scaffold protein 3)
- NHLRC2 (NHL repeat containing 2)
- NOX4 (NADPH oxidase 4)
- NPAS1 (neuronal PAS domain protein 1)
- NPPB (natriuretic peptide B)
- NPRL3 (NPR3 like, GATOR1 complex subunit)
- NR4A1 (nuclear receptor subfamily 4 group A member 1)
- NRIP3 (nuclear receptor interacting protein 3)
- PARM1 (prostate androgen-regulated mucin-like protein 1)
- PIGF (phosphatidylinositol glycan anchor biosynthesis class F)
- PPP1R37 (protein phosphatase 1 regulatory subunit 37)
- PRPF18 (pre-mRNA processing factor 18)
- SHTN1 (shootin 1)
- SIGLEC8 (sialic acid binding Ig like lectin 8)
- SLC35A1 (solute carrier family 35 member A1)
- SOS2 (SOS Ras/Rho guanine nucleotide exchange factor 2)
- TAF7L (TATA-box binding protein associated factor 7 like)
- TDRD3 (tudor domain containing 3)
- ZNF10 (zinc finger protein 10)

Down-regulated or lower (139):
ABCA2 ABR ADAM17 ADAM28 ADCY9 ADI1 ADRB2 ADSS2 AGRN AHCYL2 AK2 ALX1 AMELX ANXA11 ANXA2P2 AP1M2 API5 ARHGEF18 ARID4B ARL4D ASIC2 ASPM B3GALT4 BCAP29 BCL6
BCLAF1 BCR BECN1 BHLHE41 BLOC1S1 BTF3 C1orf159 CACNB2 CAPNS1 CAPRIN1 CASP2 CAST CCDC92 CCHCR1 CCL13 CD207 CD24 CD44 CD6 CD7 CD8B CDADC1 CDC40 CDC42BPA CIB2
CIRBP CISD1 CMPK1 COG7 COPS8 CPM CPNE3 CPS1 CSGALNACT2 CSTF1 CTAG2 CUL5 CXCR1 CXCR3 CYB5B CYP2R1 DAPK2 DBR1 DNPH1 DPY19L2P2 DUT EBP EDA EDA2R ELAVL1
EN1 EPB41L1 EPS8L2 FAM215A FAM76A FBRS FBXL15 FKBP1A FOXG1 FUBP1 GAL GARS1 GATA4 GCAT GFI1B GJD2 GMNN GTPBP4 GYS1 HEMK1 HESX1 HNRNPH2 HSPH1 HTR5A ITPKC
LRRC15 LSR MAPKAPK2 MAPKAPK5 MELK METRN MLN MRPS16 NOTCH1 NPEPL1 NRAS NSUN6 OPLAH PIN1 PKP3 PLXNA1 PLXND1 POLE2 PPAT PPIL2 PPP2R5D PTPRF RAB4A RAI14 RETREG2
RNMT RPL18 SATB1 SLC25A14 SMARCA4 SOX11 SPACA9 TICAM1 TMCO1 TSEN2 TSPAN6 UTP25 XK ZNF586
